Set: CSNK1G2
Species: Homo sapiens
Database: Harmonizome dataset LINCS L1000 CMAP CRISPR Knockout Consensus Signatures
Description: casein kinase 1, gamma 2.  (NCBI Entrez Gene Database, 1455)
Link: https://ncbi.nlm.nih.gov/gene/1455
Set type: gene perturbation
Association: gene-gene associations by differential expression of gene A following perturbation of gene B
Measurement: gene expression by L1000 assay

Increased expression (249):
MAGEA3, GNAS, CLEC2B, S100A7, CASP10, PRAME, KYNU, TENT5A, SRPX, AQP3, BST2, FCGBP, IFI44L, LGALS13, MAGEA12, FZD6, LY6E, GSTM3, IFI44, PLXNC1, S100A8, IFI27, DNAJA3, DIPK1A, SNAI2,
JCHAIN, CXCL14, TNIK, PTTG1, LRP4, CD96, PDGFRA, SLPI, SELL, LAMB1, TSPAN7, IFIT1, PTCH1, C2CD5, ARMCX3, LAPTM4B, SCGB2A2, HOMER1, MX2, HK2, HEY1, GPA33, FKBP11, MBOAT7, SP110,
FAM162A, HSD17B2, TM4SF1, CXADR, DCT, GGT1, IFI6, HPCAL1, DMTF1, KRT5, TFPI, RNF128, XIC, PLAT, KDM5D, LGALS3BP, CCNB1, DUOX2, NELL2, F2RL1, LEF1, PI3, GOLGA8H, CLCA2, SLC38A2,
HOPX, NHS, MAGEA1, CD200, PNOC, ARMCX6, TPD52, IFIT3, CD320, DEGS1, TFAP2C, UFM1, MATN2, BEX3, CCNG1, GNG11, SLC39A14, IL13RA2, VAMP7, PERP, OAS1, WDR26, FAM30A, NID1, KAT6B,
ETNK1, CLIC5, USP18, SORD, LGALS2, MMD, CTSK, CASP8, CFI, CALML3, TIMM9, CADM1, KRT14, OAS3, GEM, LAMC1, ATP1B3, ALCAM, TG, ITM2C, CCL21, MCUR1, ATOX1, WFDC1, ERP44,
BCL10, COMT, SIDT1, POLG2, HSPA1A, UBR7, GGTLC1, H2BC5, CD99, SELPLG, ARF3, PDLIM1, SQSTM1, GJA1, STC1, GAL, SARAF, SPOCK2, LUM, S100A10, STK10, CLINT1, NSG1, OAS2, G6PD,
S100A9, PIEZO1, NRCAM, ATP6V0E1, TYRP1, CCR7, SCPEP1, CLIC3, VGF, TSPAN13, ITPR3, GSDMB, TM4SF4, CES3, SCN3A, TFPI2, LGALS4, TYR, LRP8, GALNT2, HSPA6, CALML5, SSX1, KLK5, GTF2H2B,
KRT1, CYFIP2, FABP4, ANXA13, FRZB, TNFSF4, TRAT1, CITED1, TKTL1, LIF, SERINC5, KIF2A, COL7A1, LAMP5, CHST7, UXT, SPINK2, DNAJC1, IGHMBP2, EMC7, LAMP3, KIF20A, RGS4, DERA, RNF144A,
MCTP2, EMC3, ARHGAP15, ARPP19, DPYSL3, QPRT, PCYOX1L, SCUBE2, CHRNA3, RUNX3, OLFML2A, BAG3, EDNRB, PMEL, TAC1, TENT5C, CD36, MAN1A1, PABPC3, LORICRIN, FMO1, CHST12, HLA-DOB, RGS16, MAGEA4,
STK26, GGPS1, GCH1, PPA1, MARCKSL1, SERINC1, RFX5, RSAD2, FUT8, TMEM45A, HPGD, HLTF, ANOS1, OSBPL9, SLC39A4, CNOT6, ADD3, HOXB7, RADX, RPL26L1, DCN, SYNCRIP, ARL8B, ATP1A1

Decreased expression (250):
PCNA, EREG, F3, CLU, CD9, LTF, CITED2, COX7A1, NEFH, TXNDC9, ALDH1A3, H1-0, ANXA3, MGP, POLR2I, MMP9, S100P, SNCA, CNTN1, TPM2, MNAT1, ZNF423, CRISP3, ATP1A2, AUTS2,
TUBB2A, KHDRBS3, SELENOP, GNA11, PUDP, BLTP2, RGCC, MT1M, STK39, NIBAN1, NPY, KRT23, IFITM3, LYZ, EMX2, GPX1, BPGM, SIRT3, MYBPC1, ACTA1, CDK14, KBTBD11, TOB1, ACSL1, LTBP1,
NDP, CNN3, ARHGDIB, CRYAB, PPM1H, SIK1, TGIF1, DIXDC1, RASSF2, LARP6, CCN2, AZGP1, YWHAH, PCOLCE2, GPR37, IDH2, SCRG1, TBC1D16, TFF3, BLNK, PTK2, ADIRF, PRDX2, PDGFC, ZIC1,
DSE, COBL, STATH, STEAP3, ALDH1L1, RPS4Y1, PTPRD, MUC5B, ARMCX1, RPL10, BCL2L1, SERPING1, F13A1, LYPLA1, CARD10, CHN2, OSBPL1A, IGFBP2, IMPA2, CD81, BIN1, PPP1R3C, WDFY3, CYB5R2, CPE,
RHOB, SMC1A, TUBB3, SOD2, RRS1, CHST1, GALNT7, ATP2A2, HSD11B1, GSTT1, ZFP36L1, COL2A1, KRAS, PNPLA4, ALDH2, IPO5, E2F2, BPIFA1, CST3, TMEM231, ALOX5AP, SPOCK1, HLA-DQA1, FLI1, VAMP8,
GRB10, MTCL1, SNAP25, EPHX1, SPRY2, PTPRE, SAP30, PAH, FAM107A, TSPAN1, C1QA, SYBU, FOXC1, KLHL2, ZMYM2, HOMER3, POLR2D, EFHD1, WFDC2, MT1E, ZBTB18, RPIA, NME5, ECHDC2, ERBB4,
PIN1, LILRA2, CLCN4, TST, CAB39, RBM3, FGGY, GLUL, TSPOAP1, CDO1, TSPAN5, DOK5, ALDH1A1, COPS7A, ADRB2, SOX9, CPD, DEPP1, AZU1, HMGB1, THBS1, IL1R1, SLC24A3, MPO, ME3,
CSRP3, AGT, KCNK12, CCDC81, GNE, FHOD3, FIS1, PFKFB3, EIF1AX, AMOTL2, ENOPH1, GAS1, CYFIP1, EIF5A, TACC2, BPHL, TMEM14B, YBX3, PDE4A, TUBA1A, G0S2, KLF6, SRPX2, C1QB, SYT1,
DDX42, PKM, MSLN, AKR1C2, PDLIM5, GPX4, FCGRT, FOSB, TM6SF1, AMACR, EFEMP1, IFITM2, CFAP298, APIP, KRT18, LRRC49, C1orf54, CFB, GSTP1, ARRB2, AK1, WASHC4, LAPTM5, APOA2, SH3TC1,
SYNDIG1, VPREB1, SH3BP4, NR4A2, MRPS12, GSAP, JAG1, CXCL9, PENK, SLN, MPP1, SPINT2, SIRPA, CD74, TMEM35A, PER2, FBXL5, WSB1, CORO2B, FADS3, CHI3L1, ECHDC3, RLN1, MYO5C, MUC16
